# Col4A3-Knockout Alport Mir-21 Weeks GSE62292 1

Organism: Mus musculus
Source: Enrichr library RNAseq Automatic GEO Signatures Mouse
Set type: genes differentially expressed between conditions of a GEO RNA-seq study

Up-regulated or higher (250):
Actn1, Adamts2, Adamts1, Adcy7, Adgrg5, Aldh1a2, Alox5ap, Anln, Anxa3, Aoc1, Apobec1, Arhgap30, Arhgap45, Arhgap9, Arpc1b, Aurkb, Axl, Bcl2a1d, Bgn, Birc3, Birc5, Bmp1, C1qa, C1qb, C1qc,
C1qtnf5, C1qtnf6, C1ra, C1s1, C3ar1, Ccdc88b, Ccl6, Ccl9, Ccn2, Ccna2, Ccnb1, Ccr2, Ccr5, Cd14, Cd200r1, Cd276, Cd44, Cd48, Cd52, Cd74, Cdca3, Cdk1, Cfi, Clca3a1, Clec4a2,
Clec5a, Cmtm3, Col12a1, Col15a1, Col1a1, Col1a2, Col3a1, Col5a2, Col8a1, Coro1a, Csf2rb, Csf2rb2, Csf3r, Cstb, Ctsc, Ctss, Cx3cr1, Cxcl11, Cxcl16, Cybb, Cygb, Cyp1b1, Cyth4, Dcdc2a, Dlgap5,
Dock10, Dpysl3, Efhd2, Emilin1, Emp3, Evi2a, F2r, Fam111a, Fblim1, Fbn1, Fbn2, Fermt3, Fgd2, Fgf21, Fgr, Flna, Flnc, Fn1, Fyb1, Fyb2, Gbp2, Gbp2b, Gpr132, Gpr153, Gpr34,
Gvin2, Gxylt2, H2-Aa, H2-Ab1, H2-DMa, H2-DMb1, H2-Eb1, Hck, Hcls1, Heyl, Hmga1b, Icam1, Ifi47, Iglon5, Iigp1, Il1rl2, Il1rn, Inpp5d, Iqgap3, Irf1, Itgam, Itgax, Itgb2, Kif11, Kif15,
Kif22, Knstrn, Krt12, Laptm5, Lgals1, Lgals3bp, Lgi2, LHFP, Lilra5, Loxl2, Lrp1, Lrrc25, Lsp1, Ltb, Mcm3, Melk, Mfap2, Mfap4, Mgl2, Mgp, Mki67, Mmp12, Mmp14, Mmp2, Mmp9,
Mpeg1, Mrc1, Ms4a6b, Ms4a6c, Mxra7, Myo1f, Myof, Ncf1, Nckap1l, Nes, Nfam1, Nfkb2, Nfkbie, Nlrc5, Nrros, Oasl1, Olfml3, Parp14, Parp9, Parvg, Pdgfb, Pik3cd, Pik3r5, Pilra, Pimreg,
Plac8, Pld4, Plek, Pros1, Psmb8, Ptgfrn, Ptpn7, Ptprc, Ptrh1, Rab31, Rac2, Racgap1, Rasal3, Rbmyf7, Rcn1, Rcn3, Relb, Rhoc, Rassf4, Rnd1, Rrm2, Samsn1, Sash3, Sbno2, Sdc1,
Selplg, Sla, Serpina10, Serpina3g, Serpina3i, Serpinb6b, Spp1, Siglece, Slc11a1, Slc15a3, Slc34a2, Slc7a2, Slc7a5, Slfn2, Socs3, Sp110, Sparc, Spi1, Spsb1, Stat3, Stra6, Sulf1, Tagln2, Tap1, Tcf19,
Tgfbi, Tgtp1, Thbs2, Thy1, Tifab, Tlr2, Tmem121, Tnfaip3, Tnfrsf12a, Tnfrsf13b, Tnfrsf1b, Tnfrsf9, Top2a, Lcp1, Tpx2, Traf1, Ttk, Tubb5, Tyrobp, Uhrf1, Unc93b1, Vav1, Vsir, Zbtb9, Zmynd15

Down-regulated or lower (250):
Gcsh, Ric3, Rgs7, Pygl, Hsbp1l1, Ndufs3, Zfp444, Insrr, Ogfod3, Hmgn5, Notum, D3Ertd751e, Ndufv3, Hnmt, Vwce, Kyat3, Aspa, RP23-234F23.1, Gm15968, Micos13, Pdhb, Gm10644, Ndufc1, Phyhipl, Bcat2,
Lamtor2, Ppm1k, Etfrf1, Phospho1, Bckdhb, BC002163, Atp6v1g3, Tmem97, Hsd17b14, Acot13, Ndufs5, Gal3st1, Uqcc1, Uqcrb, Ndufc2, Lpl, Pvalb, Esrrb, Ecsit, Reln, Mroh7, Ndufb4, Entpd8, S100g, Bnip3,
Fabp3, Uqcrfs1, Alkal2, Spata6l, Nipsnap1, Gm15159, Sms, Shpk, Mcee, Ndufa5, Ank2, Pcbd1, Sec62, Cpeb2, Ndufs6, Mrps35, Nkiras1, Ndufa10, Ell3, Dpm1, Tff1, Tlcd1, Alkbh7, Tmem25, Btnl9,
Sfxn5, Pde9a, Lratd1, Fa2h, Syn2, Cyp51, Mccc2, Atp6v1c2, Pou3f3, Dynll2, P3h2, Mrpl42, Mmaa, Coxfa4, Slc16a7, Id4, Echdc3, Oxld1, Akap19, Gm7889, Rmnd1, Slc22a19, Fahd1, Snrpn, Stk16,
Hsd17b10, Hsd3b4, Ndufb3, Plekhb1, Ppp1r1a, Col4a3, Ebp, Mfsd2a, Nr0b2, Slc2a4, Stard7, Pink1, Dnajc19, Spata20, Dnah11, Ndufb10, Vegfa, Slc15a2, Fdx1, Cox7b, Insig1, Clcnka, Thrb, Bend5, Phb1,
Morn2, Gstt3, Mapk8ip2, Ndufs8, Ccdc107, Rph3a, Uqcrh, Ndufa9, Ddt, Pxmp2, Wasf3, Lrrc31, Peli2, Hmgcr, Pex7, Ybx2, Pgap1, Zfp768, Cox7a2, Msrb2, Tprkb, Rilp, Gstk1, Cpt1b, Klk1,
Sod1, Cyp2j7, Fndc9, Slc9a8, Acp6, Prox1, Tnfaip8, Slc22a7, Ndufv2, Tfrc, Mrps21, Sim1, Bphl, Defb29, Ascc1, Ndufb5, Cisd3, Ccs, Aamdc, Uqcr11, Lrrc3b, Perm1, Nit2, Ss18l2, Zc2hc1c,
Serpina1f, Aldoc, Ggact, Lamtor5, Zbtb44, Bsnd, Prom2, Slc13a2, Gm43158, Kcnn2, Fitm1, Ngef, Pgam2, Macrod1, Gata2, Sdhb, Btnl12, A330044P14RIK, Cox5a, Ndufa13, Abhd14b, AI661453, Hint2, Gnmt, Ndufb9,
Tmem278, Coa6, Slc22a4, Hspe1, Isoc2b, Slc6a18, Ndufa1, mt-Nd3, Eaf2, Wfdc15b, Stard10, Ninl, Ppa2, Col23a1, Ddrgk1, Atp5me, Cacnb4, Ndufa12, Lrrc66, 9030619P08Rik, Elavl3, Slc25a35, Agbl3, Slc5a3, Dqx1,
Atp5pf, Cox6b1, Gcgr, Htr1b, Gm5069, Tmem86a, Lrrc24, Clybl, Dusp15, Ndufs4, Acsm1, Calml4, Napsa, Slc6a17, Cwh43, Glod5, Osbpl1a, Grtp1, Ndufab1, Dnajc30, Bola3, Ralyl, Rdh5, Spag4, Scrn2

Study: GSE62292
